# Hdc KO mouse GSE23502 sample 3002

Organism: Mus musculus
Source: Enrichr library Gene Perturbations from GEO
Set type: genes differentially expressed after knockdown, knockout, mutation or overexpression of the named gene
Resource: http://www.ncbi.nlm.nih.gov/geo/

Up-regulated or higher (369):
1810065E05Rik, 2200002D01Rik, 4833423F13Rik, 5730411F24Rik, 5830436I19RIK, 9530006C21Rik, A530030E21Rik, Abcb1a, Abcc3, Abcg2, Abcg3, Abhd3, Abhd6, Acaa1b, Adck5, Adcy6, Adgre4, Adgrg5, Adh1, Adrb1, Agr2, Ahsp, AI605517, AI747448, AI790276,
Akr1b8, Akr1c12, Akr1c13, Akr1c14, Alas2, Aldh1a1, Aldh1b1, Amz1, Apol7a, Arhgef16, Arl14, Arrdc2, Asb13, Asb2, Atp8b1, AW112010, Bank1, Batf3, BC035044, BC147527, Bkgd, Blnk, Bnip5, Bpgm, Btla,
C130098B18Rik, C2, C6, Ca4, Ca9, Cadm1, Calhm2, Calhm6, Calml4, Carns1, Cbr1, Cbr3, Ccdc68, Ccl5, Ccr3, Cd19, Cd2, Cd22, Cd244a, Cd2ap, Cd3g, Cd40, Cd5l, Cd79b, Cdc50b,
Cdh17, Cdhr2, Cdhr5, Cdkn2b, Cds1, Ceacam20, Cela1, Ces1f, Ces1g, Ces2a, Ces2b, Ces2c, Ces2e, Chgb, Cideb, Ciita, Ckb, Ckmt1, Clcn2, Cldn23, Cldn3, Cldn7, Clec2h, Clec2i, Clrn3,
Cmbl, Cmtm3, Cnksr3, Cth, Ctla2a, Cyp2c55, Cyp2c65, Cyp2d10, Cyp2d26, Cyp2d34, Cyp3a13, Cyp4b1, Cyp4f14, Cyp4f16, Cyp4v3, Cr2, Degs2, Dio1, Dmbt1, Dpep1, Dpp4, E330020D12Rik, Efna1, Ehhadh, Elf3,
Eno3, Epb41l3, Ephx1, Eps8l3, Esrp1, Evl, F2r, Fa2h, Fabp2, Fam3b, Fam3d, Fbp2, Fcgbp, Fcgrt, Fcmr, Fcna, Fgd2, Fgfbp1, Fhl1, Frk, Fyn, Gabarapl1, Galnt12, Gbp6, Gbp8,
Gimap1, Gimap4, Gimap6, Gimap8, Gipc2, Gm11346, Gm11772, Gm5485, Gng11, Gngt2, Gpr155, Gpr15lg, Gpr18, Gramd2b, Gramd4, Grk3, Gss, Guca2a, Guca2b, Gucy2c, Gzma, Gzmb, H2-Ab1, H2-DMa, H2-Eb1,
H2-M3, H2-Oa, Hao2, Hbb-b2, Heph, Hmgcs2, Hsd17b2, Hsd3b3, Hsd3b6, Ifi44, Ifi47, Ifit3, Igf1, Igkv12-46, Igkv15-103, Igsf5, Iigp1, Il18, Irf5, Irf6, Irf8, Isx, Itgax, Itgb7, Itln1,
Kcnj10, Kcnk1, Kctd12b, Klra3, Klrd1, Klrk1, Kmo, Krt19, Krt20, Lamb3, Lap3, Lgals3bp, Lgals4, LHFP, Lncpint, LOC100504348, LOC381765, Lypd8, Mal2, Maoa, Mela, Mep1a, Mep1b, Mertk, Mgat4c,
Misp, Ms4a1, Ms4a8a, Muc13, Muc17, Muc2, Mx1, Myh14, Myo15b, Myo1a, Naip1, Nckap1, Ncr1, Nlrc5, Nr1h4, Nr3c2, Nupr1, Oasl2, Ociad2, Ocln, P2ry10, P2ry10b, Paqr9, Parm1, Pcolce2,
Pde9a, Pdgfa, Pdk4, Phf11d, Phgr1, Pigr, Pla2g10, Plekho1, Plpp3, Pls1, Plscr2, Pnpo, Pof1b, Postn, Pparg, Ppbp, Ppfia3, Ppnr, Ppp1r14d, Prg4, Prkg2, Pros1, Prr15l, Prss30, Prss32,
Prxl2b, Ptpro, Ptprr, Rab39a, Rasgef1b, Reg3b, Rhpn2, Rnase6, Rnd3, Rnf186, Rras, Rundc3b, S100g, Saa1, Scd1, Scin, Sdcbp2, Sectm1b, Selenbp1, Sema3c, Serpina3g, Spic, Serpine1, Sgk2, Shtn1,
Slamf8, Slc10a2, Slc13a2, Slc22a23, Slc30a10, Slc30a4, Slc39a4, Slc44a4, Slc45a3, Slc46a3, Slc51b, Slc5a1, Slc5a8, Slc6a14, Slc9a2, Smagp, Smpdl3b, Spib, Spink4, Spint1, Sprr2a1, Sprr2a2, Sptssb, St14, St3gal4,
St6galnac6, Stab2, Suclg2, Sult1a1, Sult1b1, Sult1d1, Tcim, Tff3, Tgtp1, Tjp1, Tjp3, Tlr7, Tmc5, Tmcc3, Tmem106a, Tmem176a, Tmem176b, Tmem26, Tmem45b, Tmem51, Tmem54, Tmem98, Tmigd1, Tmprss4, Tmt1b,
Tnfrsf13c, Tns4, Tox3, Tppp3, Trav9d-3, Trim31, Trim40, Trpm4, Tspan1, Tspan3, Tspan4, Ubd, Ugt2b34, Vdr, Vil1, Zc3h12d, Zfp946, Zfyve9, Zg16

Down-regulated or lower (230):
1700047M11Rik, 1810055G02Rik, 2610007B07Rik, 4833428M15Rik, 4930431P03Rik, 4930438A08Rik, 4930579G24Rik, 5330421C15Rik, 5730409L17Rik, 9830166K06Rik, A530058O07Rik, Abca13, Acad11, Adgrg3, Adpgk, Agtrap, AI462521, Ankrd28, Anln, Ap5b1, Aplnr, Arhgef39, Asf1b, Asns, Aurka,
Aurkb, B230214O09Rik, Birc5, Bora, Brd3, Bub1, Bub1b, Ccdc125, Ccna2, Ccnb1, Ccnb2, Ccne2, Ccnf, Cdc20, Cdc25b, Cdc6, Cdca2, Cdca5, Cdca7l, Cdca8, Cdk1, Cdkn3, Cenpe, Cenph, Cenpi,
Cenpl, Cenpn, Cenpp, Cenpu, Cep128, Chdh, Chst13, Ckap2, Ckap2l, Ckap4, Cks1b, Cldn15, Clspn, Cpap, Ctsg, Dach1, Depdc1a, Depdc1b, Dlgap5, Dnah8, Dnmt1, Dock9, Dok2, Dsn1, E2f7,
Ear1, Ect2, Lbp, Elane, Erg, Esco2, F630007L15Rik, Fah, Fbp1, Fbxo5, Fcnb, Fignl1, Gas2l3, Gbe1, Gca, Gfi1, Gk5, Got1, Gpc1, H2ax, Haspin, Hc, Hibch, Hk3, Hmmr,
Hsd11b1, Ica1, Ighg1, Kif11, Kif18b, Kif20a, Kif22, Kif4, Klhl23, Knl1, Kntc1, Lct, Lig1, Lin28a, Lipg, Lmo1, Lockd, Lonrf3, Lrr1, Ly75, Mad2l1, Mbnl3, Mcee, Mcm2, Mcpt1,
Mcpt2, Mctp1, Megf9, Melk, Mki67, Mlst8, Mogat2, Mpo, Mpp7, Ms4a3, Msrb2, Myb, Ncapd2, Ncapg, Ncapg2, Ncaph, Ndc80, Nedd4, Neil3, Nqo2, Nuf2, Nup37, Nxn, Olfml2b, Olr1,
Orc6, Orm1, Padi4, Pafah2, Panct2, Parpbp, Pbk, Pde4d, Pgbd5, Plau, Plk1, Plk4, Pole, Prc1, Prg2, Prim1, Proca1, Prr11, Prss16, Prtn3, Ptges2, Rad51ap1, Rasl11b, Reck, Rfc4,
Rhou, Rinl, Rnaseh2c, Rnf113a1, Rrm2, S1pr4, Scrg1, Sec22c, Sema4f, Septin5, Serpinb1a, Sgo1, Sgo2a, Shcbp1, Ska2, Ska3, Slc31a2, Slc43a3, Slco4c1, Smc2, Spag5, Spc24, Spc25, Spdl1, St3gal5,
Stil, Stmn1, Stxbp5, Syce2, Syne1, Tbc1d24, Tbrg3, Tcf19, Tesk2, Tex15, Tk1, Tmem216, Tmem40, Tmem45a2, Tnnt1, Triobp, Trip13, Ttk, Tyms, Ube2c, Ube2t, Uhrf1, Usp39, Usp46, Wdhd1,
Wif1, Rad51, Zfp382, Zmpste24, Zwilch

Study: GSE23502
